# LJP006 HCC515 24H-CGP-60474-1.11

Organism: Homo sapiens
Source: Enrichr library LINCS L1000 Chem Pert
Set type: genes differentially expressed after treatment with a drug or compound
Resource: https://clue.io/

Up-regulated or higher (194):
AAMDC, ACKR3, ACYP2, ADAMTS1, ADD3, ALDH1A3, ALDH5A1, ANKRD10, ANO1, AP3S1, APLP2, ASAH1, ASPN, ATF3, ATM, ATP2C1, ATP6V0E2, ATXN1, BHLHE40, BNIP3L, CADM1, CAV1, CCDC85B, CCL20, CCL4,
CCL5, CCN1, CD8A, CD9, CDC42, CDKN1C, CEACAM6, CFD, CHEK1, CHI3L1, CLU, COL18A1, COL1A2, COL21A1, COL6A2, COL6A3, COLEC12, COXFA4L2, CPVL, CTBS, CTSA, CTSB, CTSC, CTSW, CXCL8,
CYB5A, CYBA, CYBB, CYP26B1, DAB2, DDX3Y, DUSP1, DUSP2, DYNC1I1, EGR1, EGR3, EIF1AY, EIF5A, ENPEP, EPHX1, FCER1G, FGF13, FOLH1, FOS, FOSB, FOSL1, GADD45A, GALNT11, GALNT12, GATAD1,
GPM6A, GPNMB, GPR137B, GUSBP3, H2BC5, HBEGF, HIP1, HLA-C, HLA-DPA1, HLA-DPB1, HLA-DQA1, HLA-DRA, HMGN5, ICAM1, IDS, IFI6, IFITM1, IFITM2, IFITM3, IGFBP3, IGFBP7, ISG15, ITM2A, JUNB, KDM6B,
LAMP1, LAMP2, LEF1, LGALS3, LOC100170939, LOC100272216, LPXN, MAGT1, MAN2B1, MBP, ME1, MEF2C, MME, MXI1, MXRA7, MYC, NDUFB2, NIBAN1, NKG7, NPIPB3, NQO2, NR1D2, NR4A1, NR4A2, NR4A3,
NREP, NTS, OLFM1, PCOLCE2, PCP4, PDGFD, PHACTR1, PHLDA2, PLAGL1, PLAU, PLAUR, PLVAP, PMAIP1, PRF1, PRKCQ, PRNP, PROS1, PTCH1, RABGAP1L, RAMP1, RBP1, REEP5, REL, RGS5, RPS4Y1,
SAT1, SCGB1A1, SCPEP1, SEL1L3, SELENOP, SERPINF1, SF1, SH3YL1, SKP1, SLC39A4, SLC39A6, SLC6A8, SMA4, SMARCA4, SNHG32, SPARCL1, SPON2, SSR3, STC1, STEAP1, STT3A, TGFB1, THBD, THY1, TIMM22,
TIPARP, TMEM230, TMEM45A, TNFAIP3, TPP1, TRA2A, TRBC1, TRD, TRIB1, TSPAN4, TSPAN7, TTC3, TUSC3, TYROBP, VDAC1, VEGFA, VWA5A, WIF1, ZNF91

Down-regulated or lower (87):
- GAR1 (GAR1 ribonucleoprotein)
- USP6NL (USP6 N-terminal like)
- MCM10 (minichromosome maintenance 10 replication initiation factor)
- ATMIN (ATM interactor)
- TLE4 (TLE family member 4, transcriptional corepressor)
- CD24 (CD24 molecule)
- TM4SF4 (transmembrane 4 L six family member 4)
- MRPL12 (mitochondrial ribosomal protein L12)
- POLE2 (DNA polymerase epsilon 2, accessory subunit)
- PLK1 (polo like kinase 1)
- PCNA (proliferating cell nuclear antigen)
- ARNT2 (aryl hydrocarbon receptor nuclear translocator 2)
- CA12 (carbonic anhydrase 12)
- HSPA8 (heat shock protein family A (Hsp70) member 8)
- PDCD10 (programmed cell death 10)
- DNAJB1 (DnaJ heat shock protein family (Hsp40) member B1)
- UNG (uracil DNA glycosylase)
- PUM1 (pumilio RNA binding family member 1)
- SPINK1 (serine peptidase inhibitor Kazal type 1)
- EAPP (E2F associated phosphoprotein)
- CDC42EP4 (CDC42 effector protein 4)
- CENPU (centromere protein U)
- PSMD12 (proteasome 26S subunit, non-ATPase 12)
- TCN1 (transcobalamin 1)
- DTL (denticleless E3 ubiquitin protein ligase adapter)
- CDK7 (cyclin dependent kinase 7)
- FRAT2 (FRAT regulator of Wnt signaling pathway 2)
- TFAP2C (transcription factor AP-2 gamma)
- RGS2 (regulator of G protein signaling 2)
- IMP3 (IMP U3 small nucleolar ribonucleoprotein 3)
- CEBPZ (CCAAT enhancer binding protein zeta)
- TMPO (thymopoietin)
- PDS5A (PDS5 cohesin associated factor A)
- TOB2 (transducer of ERBB2, 2)
- AURKA (aurora kinase A)
- KRT15 (keratin 15)
- ARHGAP29 (Rho GTPase activating protein 29)
- EIF5 (eukaryotic translation initiation factor 5)
- PTPRK (protein tyrosine phosphatase receptor type K)
- MARCKS (myristoylated alanine rich protein kinase C substrate)
- NOL11 (nucleolar protein 11)
- CANT1 (calcium activated nucleotidase 1)
- RAB14 (RAB14, member RAS oncogene family)
- TCF12 (transcription factor 12)
- LSG1 (large 60S subunit nuclear export GTPase 1)
- MAPKAPK2 (MAPK activated protein kinase 2)
- JADE2 (jade family PHD finger 2)
- KPNA2 (karyopherin subunit alpha 2)
- UMPS (uridine monophosphate synthetase)
- SEC24B (SEC24 homolog B, COPII component)
- VPS28 (VPS28 subunit of ESCRT-I)
- SLC38A2 (solute carrier family 38 member 2)
- IVNS1ABP (influenza virus NS1A binding protein)
- KRT14 (keratin 14)
- ALDH1A1 (aldehyde dehydrogenase 1 family member A1)
- GABRP (gamma-aminobutyric acid type A receptor subunit pi)
- HNRNPA1 (heterogeneous nuclear ribonucleoprotein A1)
- BTG1 (BTG anti-proliferation factor 1)
- ABCF3 (ATP binding cassette subfamily F member 3)
- NGDN (neuroguidin)
- ZFP36L2 (ZFP36 like 2 zinc finger CCCH-type)
- STXBP1 (syntaxin binding protein 1)
- TOP2A (DNA topoisomerase II alpha)
- ATP1B1 (ATPase Na+/K+ transporting subunit beta 1)
- EIF5A (eukaryotic translation initiation factor 5A)
- USP1 (ubiquitin specific peptidase 1)
- RAB5C (RAB5C, member RAS oncogene family)
- JCHAIN (joining chain of multimeric IgA and IgM)
- NNMT (nicotinamide N-methyltransferase)
- RAB4A (RAB4A, member RAS oncogene family)
- CDC20 (cell division cycle 20)
- RPP38 (ribonuclease P/MRP subunit p38)
- CSTF1 (cleavage stimulation factor subunit 1)
- IRS2 (insulin receptor substrate 2)
- PEG10 (paternally expressed 10)
- CCNA2 (cyclin A2)
- DCN (decorin)
- ECT2 (epithelial cell transforming 2)
- RAE1 (ribonucleic acid export 1)
- RNPS1 (RNA binding protein with serine rich domain 1)
- XBP1 (X-box binding protein 1)
- CDCA4 (cell division cycle associated 4)
- KEAP1 (kelch like ECH associated protein 1)
- TOMM70 (translocase of outer mitochondrial membrane 70)
- CXCL14 (C-X-C motif chemokine ligand 14)
- CDC25A (cell division cycle 25A)
- ZNF217 (zinc finger protein 217)
